Organism: Homo sapiens
Source: Harmonizome dataset CM4AI KOLF21J CRISPRi Gene Perturbation Atlas
Set type: gene perturbation
Association: gene-gene perturbation associations by differential expression of gene A following perturbation of gene B
Measurement: gene expression by RNA-seq

Increased expression (281):
PI16, TNFSF15, AADACL4, PAX2, TLX2, TCAF2, OTUD6A, NOTUM, GUCY2F, MS4A14, LCN12, TCHH, HORMAD1, SERPINE3, ADGRE3, BSND, FABP1, MAGEA2, CELA3B, PCDHB6, ZNF467, TM4SF1, TMEM151A, SOX14, SHE,
LBX2, TBATA, ZNF648, LANCL3, CEACAM21, KCNK16, TAS2R46, SPNS3, TTC36, SLCO1C1, HTR4, PSMA8, NLRP6, MROH2A, NPC1L1, OXT, ASGR2, SPACA1, SLC22A9, TDO2, FGF7, SMCO1, NPR3, DSPP, AMPD1,
CIB3, GPR52, FAM90A11, STX11, TMPRSS7, FCMR, TSPAN1, HAL, TAS1R3, STARD6, SAMD15, S100B, CDK5R2, ELOVL3, DUSP2, CLDN14, SPMAP2L, CIMIP2C, LINC02268, C20orf204, PEAK3, STPG3, LORICRIN, ELFN2, GBP3,
MCHR2, TBX5, TBX3, MIA, GPR75, SIX2, SIX6, TMPRSS11F, TMPRSS11B, HLX, FAM90A26, CFAP74, FGF21, NR1H4, HABP2, COL19A1, LIPK, MYH13, TLR1, TACSTD2, NPNT, CATSPERD, ANXA10, DSG1, CCDC13,
IFIT2, MTNR1B, MAP3K7CL, ABCD2, BRDT, WNT7B, AGXT2, P2RX3, LRRC71, ANKRD20A1, CATIP, FSHR, TG, SMIM17, APBB1IP, BAHCC1, EDN1, DYDC1, AQP8, KNCN, MAP3K19, IL21R, TRIM50, FAM209B, ENTPD3,
PLA2G12B, DMRT3, POU4F1, GPR142, OPTC, OTP, LAMB4, WNT2, IL18RAP, SLC36A2, GOLGA8N, RAB6C, NAT2, ATP10B, DND1, PSG8, LYPD5, MOBP, LY6G6D, NKX6-1, C1orf105, EFCAB3, LRRC24, FOSB, IER5L,
USP17L7, CHRFAM7A, OR9Q1, POTEF, ALAS2, PATE1, ITGBL1, APOF, RPA4, RNF224, FGF17, PLEKHS1, HPGDS, CETP, STMND1, ABCA13, CH25H, PAGE2B, MLC1, HSPB7, EPHA3, COL8A1, TMEM265, XRCC6, TRAPPC14,
NUP35, RBMX, TMEM106B, BMP6, CCK, MTFP1, MOCS2, ASAP3, AGA, PRKRIP1, CHKB, DNAJC28, TCN1, GOLGA8H, SGPP2, CCDC68, EMILIN1, AKAP3, PCDHAC1, PPP1R14C, FAM193A, CD9, WFDC6, RCOR3, TP73,
CEP350, PIWIL2, FBN1, WEE1, BASP1, PHIP, PYROXD2, MEOX1, BTC, EIF3CL, CUL4A, RBFA, ZNF177, GRPEL2, SNTG1, TGFBR1, GRM7, RNF149, YWHAE, ARPC3, MRPL34, FKBP10, MGMT, SS18L1, ANO3,
PCSK4, C15orf61, RFC1, PCDHA1, RWDD2A, SLC25A19, CREBRF, RHOQ, F10, FLVCR1, FAM24B, FGF22, ZC3H3, BACH1, SLC12A9, MRPL52, SAMTOR, ETFDH, NALF1, CSTF1, VPS51, SHISAL2A, TMEM59L, XK, FA2H,
CHST13, MAPK8IP3, LIN7B, B3GAT3, KLHL13, RCAN1, UTP20, RANBP6, THOP1, GPKOW, PTPN13, SLC44A5, PGM2, GRAMD2B, PHACTR1, H2AC25, GPR75-ASB3, A1BG, PARPBP, ZCWPW2, VIPR1, PGAM5, SLC4A4, TEX2, ABCB7,
PRUNE2, METTL8, GABRB2, PLK3, SAMD10, CABIN1

Decreased expression (123):
- LIPH (lipase H)
- SPHK1 (sphingosine kinase 1)
- TTLL2 (tubulin tyrosine ligase like 2)
- LCN10 (lipocalin 10)
- SEPTIN4 (septin 4)
- SYT3 (synaptotagmin 3)
- ARAP2 (ArfGAP with RhoGAP domain, ankyrin repeat and PH domain 2)
- COL20A1 (collagen type XX alpha 1 chain)
- GPR137B (G protein-coupled receptor 137B)
- CD38 (CD38 molecule)
- HES4 (hes family bHLH transcription factor 4)
- FAM161B (FAM161 centrosomal protein B)
- NLRP3 (NLR family pyrin domain containing 3)
- ZAR1L (zygote arrest 1 like)
- MAP1LC3C (microtubule associated protein 1 light chain 3 gamma)
- MAG (myelin associated glycoprotein)
- ZIC4 (Zic family zinc finger 4)
- TIE1 (tyrosine kinase with immunoglobulin like and EGF like domains 1)
- HES2 (hes family bHLH transcription factor 2)
- LURAP1L (leucine rich adaptor protein 1 like)
- CNTNAP4 (contactin associated protein family member 4)
- TRPC6 (transient receptor potential cation channel subfamily C member 6)
- CLEC19A (C-type lectin domain containing 19A)
- ADH1A (alcohol dehydrogenase 1A (class I), alpha polypeptide)
- RGS9BP (regulator of G protein signaling 9 binding protein)
- ADAT3 (adenosine deaminase tRNA specific 3)
- ADH6 (alcohol dehydrogenase 6 (class V))
- SLC22A1 (solute carrier family 22 member 1)
- KCNK9 (potassium two pore domain channel subfamily K member 9)
- ARHGAP42 (Rho GTPase activating protein 42)
- EMP1 (epithelial membrane protein 1)
- OTOA (otoancorin)
- TRIM7 (tripartite motif containing 7)
- SMIM41 (small integral membrane protein 41)
- LDLRAD2 (low density lipoprotein receptor class A domain containing 2)
- ZNF835 (zinc finger protein 835)
- OR56A3 (olfactory receptor family 56 subfamily A member 3)
- SMKR1 (small lysine rich protein 1)
- F2RL2 (coagulation factor II thrombin receptor like 2)
- HLA-DOB (major histocompatibility complex, class II, DO beta)
- RUMY2 (RUMY family member 2)
- RUMY1 (regulator of UNG2 and MKLN1 interacting yippee protein 1)
- PTPRB (protein tyrosine phosphatase receptor type B)
- SHC2 (SHC adaptor protein 2)
- RGS5 (regulator of G protein signaling 5)
- RPS6KA4 (ribosomal protein S6 kinase A4)
- SRRM5 (serine/arginine repetitive matrix 5)
- HMBS (hydroxymethylbilane synthase)
- CHST1 (carbohydrate sulfotransferase 1)
- NAA60 (N-alpha-acetyltransferase 60, NatF catalytic subunit)
- GSK3A (glycogen synthase kinase 3 alpha)
- TMEM267 (transmembrane protein 267)
- TMC6 (transmembrane channel like 6)
- EPHA4 (EPH receptor A4)
- TOP2A (DNA topoisomerase II alpha)
- SCAF8 (SR-related CTD associated factor 8)
- CPAMD8 (C3 and PZP like alpha-2-macroglobulin domain containing 8)
- C9orf43 (chromosome 9 open reading frame 43)
- KCNJ8 (potassium inwardly rectifying channel subfamily J member 8)
- ZNF317 (zinc finger protein 317)
- SCIMP (SLP adaptor and CSK interacting membrane protein)
- OLIG1 (oligodendrocyte transcription factor 1)
- SRL (sarcalumenin)
- GPRASP1 (G protein-coupled receptor associated sorting protein 1)
- APOBEC3H (apolipoprotein B mRNA editing enzyme catalytic subunit 3H)
- ABCC10 (ATP binding cassette subfamily C member 10)
- TSEN2 (tRNA splicing endonuclease subunit 2)
- NDUFS7 (NADH:ubiquinone oxidoreductase core subunit S7)
- PRKCB (protein kinase C beta)
- SBSPON (somatomedin B and thrombospondin type 1 domain containing)
- PGF (placental growth factor)
- ABL2 (ABL proto-oncogene 2, non-receptor tyrosine kinase)
- PMEL (premelanosome protein)
- ALDH1L2 (aldehyde dehydrogenase 1 family member L2)
- ACCS (1-aminocyclopropane-1-carboxylate synthase homolog (inactive))
- ANTKMT (adenine nucleotide translocase lysine methyltransferase)
- KHSRP (KH-type splicing regulatory protein)
- DENND11 (DENN domain containing 11)
- BRD3OS (BRD3 opposite strand)
- HSDL2 (hydroxysteroid dehydrogenase like 2)
- ENHO (energy homeostasis associated)
- KIF6 (kinesin family member 6)
- RPL9 (ribosomal protein L9)
- GCC1 (GRIP and coiled-coil domain containing 1)
- SSBP2 (single stranded DNA binding protein 2)
- RASA2 (RAS p21 protein activator 2)
- PHYHD1 (phytanoyl-CoA dioxygenase domain containing 1)
- UNC119 (unc-119 lipid binding chaperone)
- CHP1 (calcineurin like EF-hand protein 1)
- USP40 (ubiquitin specific peptidase 40)
- NKPD1 (NTPase KAP family P-loop domain containing 1)
- CES2 (carboxylesterase 2)
- INSL3 (insulin like 3)
- SIGLEC10 (sialic acid binding Ig like lectin 10)
- SLC25A26 (solute carrier family 25 member 26)
- FASTKD5 (FASTK mitochondrial RNA regulator 5)
- TGFBR3L (transforming growth factor beta receptor 3 like)
- LRRC49 (leucine rich repeat containing 49)
- TNFRSF11B (TNF receptor superfamily member 11b)
- RSPH6A (radial spoke head 6 homolog A)
- LIG4 (DNA ligase 4)
- EIF4A2 (eukaryotic translation initiation factor 4A2)
- LAMP1 (lysosome associated membrane protein 1)
- THY1 (Thy-1 cell surface antigen)
- EAPP (E2F associated phosphoprotein)
- SPRY4 (sprouty RTK signaling antagonist 4)
- TSEN54 (tRNA splicing endonuclease subunit 54)
- CRYBB1 (crystallin beta B1)
- PNPT1 (polyribonucleotide nucleotidyltransferase 1)
- SMIM1 (small integral membrane protein 1 (Vel blood group))
- ZRANB1 (zinc finger RANBP2-type containing 1)
- ZBTB18 (zinc finger and BTB domain containing 18)
- ZNF414 (zinc finger protein 414)
- SREK1IP1 (SREK1 interacting protein 1)
- ERAP1 (endoplasmic reticulum aminopeptidase 1)
- PLCL1 (phospholipase C like 1 (inactive))
- SLA (Src like adaptor)
- TMEM14C (transmembrane protein 14C)
- PRICKLE2 (prickle planar cell polarity protein 2)
- SLC35E4 (solute carrier family 35 member E4)
- SLC7A2 (solute carrier family 7 member 2)
- GAL3ST1 (galactose-3-O-sulfotransferase 1)
- SNUPN (snurportin 1)

Gene set: P2RY1
purinergic receptor P2Y, G-protein coupled, 1. The product of this gene belongs to the family of G-protein coupled receptors. This family has several receptor subtypes with different pharmacological selectivity, which overlaps in some cases, for various adenosine and uridine nucleotides. This receptor functions as a receptor for extracellular ATP and ADP. In platelets binding to ADP leads to mobilization of intracellular calcium ions via activation of phospholipase C, a change in platelet shape, and probably to platelet aggregation. [provided by RefSeq, Jul 2008] (NCBI Entrez Gene Database, 5028)
